CPC013 A549 6H-BRD-K64606589-10.0
Homo sapiens, Enrichr library LINCS L1000 Chem Pert

Set type: genes differentially expressed after treatment with a drug or compound
Resource: https://clue.io/

Up-regulated or higher (131):
- ATN1 (atrophin 1)
- ATP5MG (ATP synthase membrane subunit g)
- DNASE1L3 (deoxyribonuclease 1L3)
- GULP1 (GULP PTB domain containing engulfment adaptor 1)
- IGHM (immunoglobulin heavy constant mu)
- COL1A1 (collagen type I alpha 1 chain)
- CYP3A43 (cytochrome P450 family 3 subfamily A member 43)
- GADD45A (growth arrest and DNA damage inducible alpha)
- ZNHIT6 (zinc finger HIT-type containing 6)
- CLASP2 (cytoplasmic linker associated protein 2)
- P4HTM (prolyl 4-hydroxylase, transmembrane)
- APOOL (apolipoprotein O like)
- BAX (BCL2 associated X, apoptosis regulator)
- ATP2B2 (ATPase plasma membrane Ca2+ transporting 2)
- HSP90AA1 (heat shock protein 90 alpha family class A member 1)
- COL18A1 (collagen type XVIII alpha 1 chain)
- CALD1 (caldesmon 1)
- ARF3 (ARF GTPase 3)
- TMEM132A (transmembrane protein 132A)
- CEACAM1 (CEA cell adhesion molecule 1)
- ARID1A (AT-rich interaction domain 1A)
- CD55 (CD55 molecule (Cromer blood group))
- BABAM2 (BRISC and BRCA1 A complex member 2)
- LINC00588 (long independently transcribed non-coding RNA 588)
- CCKBR (cholecystokinin B receptor)
- FPGS (folylpolyglutamate synthase)
- CDK13 (cyclin dependent kinase 13)
- H2BC11 (H2B clustered histone 11)
- AAK1 (AP2 associated kinase 1)
- BIRC2 (baculoviral IAP repeat containing 2)
- DST (dystonin)
- ABHD5 (abhydrolase domain containing 5, lysophosphatidic acid acyltransferase)
- GHR (growth hormone receptor)
- ZNF83 (zinc finger protein 83)
- CRH (corticotropin releasing hormone)
- C3orf36 (chromosome 3 putative open reading frame 36)
- APOE (apolipoprotein E)
- GOLGA1 (golgin A1)
- RENBP (renin binding protein)
- ZNHIT2 (zinc finger HIT-type containing 2)
- C9orf40 (chromosome 9 open reading frame 40)
- ATP6V1D (ATPase H+ transporting V1 subunit D)
- DMTN (dematin actin binding protein)
- HNRNPH2 (heterogeneous nuclear ribonucleoprotein H2)
- CADM4 (cell adhesion molecule 4)
- LHFPL6 (LHFPL tetraspan subfamily member 6)
- GNAQ (G protein subunit alpha q)
- ANKRD36BP2 (ankyrin repeat domain 36B pseudogene 2)
- HCG4B (HLA complex group 4B)
- PPIG (peptidylprolyl isomerase G)
- DNAJB1 (DnaJ heat shock protein family (Hsp40) member B1)
- CCR3 (C-C motif chemokine receptor 3)
- BHMT2 (betaine--homocysteine S-methyltransferase 2)
- GRID2 (glutamate ionotropic receptor delta type subunit 2)
- BEST2 (bestrophin 2)
- COCH (cochlin)
- CCNA1 (cyclin A1)
- MELK (maternal embryonic leucine zipper kinase)
- CD8B (CD8 subunit beta)
- CD80 (CD80 molecule)
- KLF3 (KLF transcription factor 3)
- KIAA0753 (KIAA0753)
- ELP4 (elongator acetyltransferase complex subunit 4)
- FOXG1 (forkhead box G1)
- ETAA1 (ETAA1 activator of ATR kinase)
- ZNF593 (zinc finger protein 593)
- AIRIM (AFG2 interacting ribosome maturation factor)
- MTHFD2 (methylenetetrahydrofolate dehydrogenase (NADP+ dependent) 2, methenyltetrahydrofolate cyclohydrolase)
- CDKN2A (cyclin dependent kinase inhibitor 2A)
- AHCYL2 (adenosylhomocysteinase like 2)
- PRKCQ (protein kinase C theta)
- CHCHD7 (coiled-coil-helix-coiled-coil-helix domain containing 7)
- KAZN (kazrin, periplakin interacting protein)
- DYNLL1 (dynein light chain LC8-type 1)
- MAN2B1 (mannosidase alpha class 2B member 1)
- MACF1 (microtubule actin crosslinking factor 1)
- DHRS12 (dehydrogenase/reductase 12)
- DNAH3 (dynein axonemal heavy chain 3)
- ARFRP1 (ARF related protein 1)
- AP3S2 (adaptor related protein complex 3 subunit sigma 2)
- GALC (galactosylceramidase)
- LOC220594
- DCLK1 (doublecortin like kinase 1)
- HESX1 (HESX homeobox 1)
- ADAMTS2 (ADAM metallopeptidase with thrombospondin type 1 motif 2)
- ASB4 (ankyrin repeat and SOCS box containing 4)
- BCL6 (BCL6 transcription repressor)
- PLS1 (plastin 1)
- APBB2 (amyloid beta precursor protein binding family B member 2)
- ZNF91 (zinc finger protein 91)
- RNH1 (ribonuclease/angiogenin inhibitor 1)
- PAGR1 (PAXIP1 associated glutamate rich protein 1)
- HERC6 (HECT and RLD domain containing E3 ubiquitin protein ligase family member 6)
- CNNM3 (cyclin and CBS domain divalent metal cation transport mediator 3)
- PLSCR1 (phospholipid scramblase 1)
- EIF2D (eukaryotic translation initiation factor 2D)
- ABCC8 (ATP binding cassette subfamily C member 8)
- DNTTIP2 (deoxynucleotidyltransferase terminal interacting protein 2)
- SRC (SRC proto-oncogene, non-receptor tyrosine kinase)
- DDX19A (DEAD-box helicase 19A)
- CCNA2 (cyclin A2)
- XK (X-linked Kx blood group antigen, Kell and VPS13A binding protein)
- ZPBP (zona pellucida binding protein)
- GNAI3 (G protein subunit alpha i3)
- HSPH1 (heat shock protein family H (Hsp110) member 1)
- EIF4B (eukaryotic translation initiation factor 4B)
- DDX52 (DExD-box helicase 52)
- ALOXE3 (arachidonate epidermal lipoxygenase 3)
- ESRRA (estrogen related receptor alpha)
- APIP (APAF1 interacting protein)
- ATF4 (activating transcription factor 4)
- CALCRL (calcitonin receptor like receptor)
- ELK1 (ETS transcription factor ELK1)
- FRS2 (fibroblast growth factor receptor substrate 2)
- ZNF862 (zinc finger protein 862)
- RETREG2 (reticulophagy regulator family member 2)
- ACTN2 (actinin alpha 2)
- KCNK10 (potassium two pore domain channel subfamily K member 10)
- MAP3K4 (mitogen-activated protein kinase kinase kinase 4)
- CPNE6 (copine 6)
- BFSP2 (beaded filament structural protein 2)
- CYFIP1 (cytoplasmic FMR1 interacting protein 1)
- INSL4 (insulin like 4)
- CLEC16A (C-type lectin domain containing 16A)
- ZNF821 (zinc finger protein 821)
- DUSP1 (dual specificity phosphatase 1)
- ZNF783 (zinc finger protein 783)
- TAF9B (TATA-box binding protein associated factor 9b)
- ATP6V0E1 (ATPase H+ transporting V0 subunit e1)
- ALAS1 (5'-aminolevulinate synthase 1)
- ZNF586 (zinc finger protein 586)

Down-regulated or lower (81):
- AASDHPPT (aminoadipate-semialdehyde dehydrogenase-phosphopantetheinyl transferase)
- ABHD6 (abhydrolase domain containing 6, acylglycerol lipase)
- ACSBG1 (acyl-CoA synthetase bubblegum family member 1)
- ACTN4 (actinin alpha 4)
- ADM (adrenomedullin)
- ADSL (adenylosuccinate lyase)
- AK4 (adenylate kinase 4)
- AKAP9 (A-kinase anchoring protein 9)
- AKTIP (AKT interacting protein)
- ALOX5 (arachidonate 5-lipoxygenase)
- ALX3 (ALX homeobox 3)
- API5 (apoptosis inhibitor 5)
- ATP2B3 (ATPase plasma membrane Ca2+ transporting 3)
- ATP6V1C1 (ATPase H+ transporting V1 subunit C1)
- B3GALT1 (beta-1,3-galactosyltransferase 1)
- BAHCC1 (BAH domain and coiled-coil containing 1)
- BLZF1 (basic leucine zipper nuclear factor 1)
- BORA (BORA aurora kinase A activator)
- CACNA1I (calcium voltage-gated channel subunit alpha1 I)
- CCL5 (C-C motif chemokine ligand 5)
- CD244 (CD244 molecule)
- CD40 (CD40 molecule)
- CDH4 (cadherin 4)
- CDK5RAP3 (CDK5 regulatory subunit associated protein 3)
- CLN3 (CLN3 lysosomal/endosomal transmembrane protein, battenin)
- CMAS (cytidine monophosphate N-acetylneuraminic acid synthetase)
- COMT (catechol-O-methyltransferase)
- CTNNA1 (catenin alpha 1)
- CUL9 (cullin 9)
- CYSLTR2 (cysteinyl leukotriene receptor 2)
- DCAF6 (DDB1 and CUL4 associated factor 6)
- DDX3X (DEAD-box helicase 3 X-linked)
- DOCK6 (dedicator of cytokinesis 6)
- DTNA (dystrobrevin alpha)
- EHMT1 (euchromatic histone lysine methyltransferase 1)
- ERGIC3 (ERGIC and golgi 3)
- EYA2 (EYA transcriptional coactivator and phosphatase 2)
- FAM149B1 (family with sequence similarity 149 member B1)
- FAM153A (family with sequence similarity 153 member A)
- FAT1 (FAT atypical cadherin 1)
- FDFT1 (farnesyl-diphosphate farnesyltransferase 1)
- FRMPD4 (FERM and PDZ domain containing 4)
- FTSJ1 (FtsJ RNA 2'-O-methyltransferase 1)
- GAPDH (glyceraldehyde-3-phosphate dehydrogenase)
- H3C8 (H3 clustered histone 8)
- HAVCR1 (hepatitis A virus cellular receptor 1)
- HLA-DMB (major histocompatibility complex, class II, DM beta)
- HSPG2 (heparan sulfate proteoglycan 2)
- INF2 (inverted formin 2)
- JMJD6 (jumonji domain containing 6, arginine demethylase and lysine hydroxylase)
- KCNA6 (potassium voltage-gated channel subfamily A member 6)
- KCNAB1 (potassium voltage-gated channel subfamily A regulatory beta subunit 1)
- LAG3 (lymphocyte activating 3)
- LHCGR (luteinizing hormone/choriogonadotropin receptor)
- LRP10 (LDL receptor related protein 10)
- MCF2L2 (MCF.2 cell line derived transforming sequence-like 2)
- MFNG (MFNG O-fucosylpeptide 3-beta-N-acetylglucosaminyltransferase)
- MPP3 (MAGUK p55 scaffold protein 3)
- NFKBIE (NFKB inhibitor epsilon)
- NOSIP (nitric oxide synthase interacting protein)
- NOX4 (NADPH oxidase 4)
- NPR2 (natriuretic peptide receptor 2)
- NR3C1 (nuclear receptor subfamily 3 group C member 1)
- NTRK3 (neurotrophic receptor tyrosine kinase 3)
- NUSAP1 (nucleolar and spindle associated protein 1)
- P3H2 (prolyl 3-hydroxylase 2)
- PIH1D1 (PIH1 domain containing 1)
- PLEKHH3 (pleckstrin homology, MyTH4 and FERM domain containing H3)
- PPWD1 (peptidylprolyl isomerase domain and WD repeat containing 1)
- RAC2 (Rac family small GTPase 2)
- RFX5 (regulatory factor X5)
- SH3BP5 (SH3 domain binding protein 5)
- SMC3 (structural maintenance of chromosomes 3)
- SMYD3 (SET and MYND domain containing 3)
- TAPBPL (TAP binding protein like)
- TBP (TATA-box binding protein)
- TES (testin LIM domain protein)
- TMCO1 (transmembrane and coiled-coil domains 1)
- TRIO (trio Rho guanine nucleotide exchange factor)
- UBE3C (ubiquitin protein ligase E3C)
- XBP1 (X-box binding protein 1)
